ESR1 siRNA GSE31912 mcf7:132
Homo sapiens, Enrichr library MCF7 Perturbations from GEO

Study: GSE31912
Set type: genes differentially expressed in MCF7 cells after a perturbation
Resource: http://www.ncbi.nlm.nih.gov/geo/

Up-regulated or higher (295):
ABCG1, AGBL2, AGL, AIRIM, ALPG, AMD1, ANKRD19P, ANKRD30A, AOC1, APOD, ARHGAP18, ARL15, ARL5B, ARRDC4, ASAP1-IT2, ATL2, ATP6V0A4, ATP6V0E2-AS1, ATP8A1, BAK1, BCKDHB, BCLAF3, BEX2, BIRC6, BMPR1A,
BTAF1, BTG2, C1orf210, C4orf36, CALY, CARNMT1, CCNG1, CCNYL1, CCR3, CERK, CFL2, CHST8, CHUK, COMMD8, COPG2IT1, COXFA4L3, CPLX1, CPSF2, CRY1, CRYBA4, CTSH, CYP2W1, DLEU2, DMXL1, DNAJB6,
DORIP1, DUSP10, DYNLRB2, EDEM3, EDIL3, EGR2, ELOVL4, EMB, EMBP1, ENPEP, EPHA7, ERO1B, F2RL1, FAHD2B, FAM177A1, FAR1, FCGR3A, FLJ14100, FNBP1L, FOXI1, FPGT, FREM2, FUT9, G3BP2, GABBR2,
GADD45A, GEMIN5, GHR, GNG10, GOLGA4, GOLGA6L5P, GOLGA8H, GRAMD2B, GTF2F2, H2AC18, HAPLN1, HDX, HEATR5A, HMHB1, HNRNPU, HOMER1, HOXA1, HS2ST1, HSPA1A, ICE1, IGIP, INPP5J, IQCH-AS1, IQCK, ITGB6,
JUN, KAT2B, KBTBD7, KDM1B, KLHL13, KLK6, LAMC1, LAMTOR3, LCOR, LGR6, LINC00494, LINC00597, LINC00960, LINC01003, LINC01213, LIPC, LOC100129268, LOC100287411, LOC100288985, LOC100506076, LOC100506748, LOC100507477, LOC100508342, LOC100509635, LOC100510361,
LOC100510377, LOC100510649, LOC102606465, LOC283357, LOC283588, LOC285812, LOC286052, LOXL1-AS1, LRIF1, LRRC10B, MALT1, MAN1A1, MAP3K21, MAP4K3, MAPK1IP1L, MATCAP1, MATN2, MBIP, MFSD8, MGC16384, MIGA1, MIR22HG, MIR4453HG, MMP16, MOB1B,
MOK, MRPL19, MT-CO3, NAGS, NBEA, NCKAP5, NDP, NDRG4, NFE2, NIPSNAP2, NIPSNAP3A, NOC3L, NPHP1, NPHP3, NPNT, NUAK2, NUBPL, NUS1P3, OSCP1, OSTM1, OTOR, OTUD6B, P2RY6, PANK3, PCAT6,
PDE1A, PEX1, PHAX, PHYH, PIBF1, PIGW, PKD2, PLEKHH1, PLGLA, PLGLB1, PNPLA4, POLR1G, POM121L10P, PPID, PPIL1, PPM1B, PPP1R15B, PSCA, PSMD6-AS2, PTGR2, RAI14, RBAK, RBM3, REEP3, RELB,
REM1, RFK, RFXAP, RGPD2, RNF11, RPL21P19, RPS16P5, RPS24, RPS6KA2-AS1, RPS6KA3, RPS6KC1, RRP15, RSPH1, RTL5, S1PR3, SCARNA15, SEC11C, SELENOP, SEMA5A, SERHL, SH3BP4, SLC25A43, SLK, SMARCD3, SMN2,
SND1-IT1, SNORA72, SOCS2, SOCS6, SOX9, SP6, SPATC1, SPHAR, SPRTN, SPRY3, SRFBP1, SYCE3, SYNJ2BP, SYTL2, TAFA2, TBX20, TGFBR1, TH, TMA16, TMCO1, TMED7, TMEM123, TMEM150A, TMEM170B, TMEM254,
TMEM267, TMEM65, TMEM87B, TMOD2, TNFAIP8, TRBC1, TRIM16, TRMT10A, TSEN2, TTC39B, TTC8, UFM1, UPK3A, USP8, VAMP7, VPS13C, VWDE, WDR20, WIPI1, YARS2, YTHDF3, ZBTB21, ZBTB9, ZCCHC9, ZNF112,
ZNF195, ZNF217, ZNF260, ZNF267, ZNF268, ZNF286B, ZNF304, ZNF35, ZNF431, ZNF432, ZNF468, ZNF480, ZNF571, ZNF616, ZNF654, ZNF738, ZNF790-AS1, ZNF91, ZNG1F, ZP1

Down-regulated or lower (305):
CDCA5, SCP2D1, ACAP3, ID1, CNOT3, CYB561A3, CALCR, CLSTN1, DEPDC1, GBA2, MCM5, YPEL3, LOC284578, H4C3, CENPU, NCAPD2, TROAP, REEP4, TOP2A, LOC100507077, HGS, IGF1R, NEK2, CYFIP2, MARK2,
AP2M1, CDCA4, CDCA3, NPDC1, SYBU, ZNF530, PSRC1, SEMA3C, PKIA, PPT2, RLN2, LOC100287584, USP35, TMPRSS4, RABGGTA, GHDC, TPX2, HLA-B, MORC4, DDX11, PCDHGA3, TFF1, HJURP, PPM1K, IRS2,
LYPD6, CTRL, GIMAP2, FANCG, TRIP13, LGALS9, MSMB, SEC61A1, HSH2D, SDC4, INPPL1, FLRT3, ASPSCR1, LOC100422781, CCN5, GPATCH3, HMCN1, ATP2A3, KIF22, DDB2, PKMYT1, UBALD2, GAS2L3, SLC37A4, LINC01116,
RERG, KRT6A, GKN2, NYNRIN, SAC3D1, ESPL1, CUEDC1, HLA-C, VTCN1, GPR65, GPX3, PAQR6, SPAG5, SHMT2, DLGAP5, VGLL2, ELAPOR1, GAB2, GPR20, RDM1, PRIMA1, H3C2, ARHGEF16, MCM2, SLITRK6,
LOC101928837, LRRC8A, ERC2, GPC6, PKIB, ASCL1, MYBL2, AGR3, IFITM1, KCNS1, KIF20A, SERPINA5, CDRT15L2, PLEKHO1, RGS22, LINC00556, RAB31, FOXM1, C6orf141, IFI44L, KIF4A, ZNF687, STARD5, CTSD, CMPK2,
THOP1, LOC729978, STX1A, LGALS3BP, SPATA31G1, FEN1, ZNF282, SASH1, CENPE, PRC1, CYP2B6, PRRT3, ULK1, SERPINA3, GFRA1, NDC80, MTG1, CCND1, FANCI, SLC1A5, PIK3R6, SAMD9, RBM24, TRIM38, APOLD1,
CDC25C, RASA4CP, XAF1, SAPCD2, USP20, MPST, PRRC2A, RUSC1, SULF1, LOC284240, PHF13, LOC100505497, KIF2C, LOC642846, FHL1, SOX3, TK1, SGO2, HOXC6, MCM7, FOS, YBX2, FLJ22184, PCDH10, DSCAM,
SLC7A5, ANKRD33B, PPP1R14C, ATG13, HCP5, MDC1, AGR2, BCL6, RASL11A, BIRC5, NRM, CEP85, ISL2, PBK, IFI27, HAND2, LOC101929076, SYTL1, AMIGO2, MYO16, GTSE1, LPCAT1, MLKL, CDC20, KCNH8,
DHCR24, UBE2L6, P2RY4, PTTG1, LOC154872, PILRB, FBXW4, CHTF18, BMP2, AURKB, MNS1, CDCA7L, NCAPH, USP18, CXXC1, KIF28P, IGFBP2, BST2, SCNN1B, LRSAM1, S100A2, PREX1, LDHAL6A, RNASEH2A, CENPA,
INO80B, OSR2, NELL2, POLE, CEACAM6, HES4, UCP2, CNNM3, MBOAT1, ABHD17C, EOLA2, MUCL1, PLEC, NFKBIZ, MYB, UGDH, TFF3, CAV1, GRB7, PHF19, CDT1, SYT1, OAS2, MKI67, AKR1C3,
CRELD1, CCNO, ASF1B, LINC00958, ABCA12, FGF13, DTL, IFI44, RTL8C, UBE2S, SPINK4, PCYOX1L, IFIT3, KRTAP4-5, KIF15, TCIRG1, CCDC28A, VPS37B, NKX3-2, POLD1, ESAM, RAMP1, GGA3, RAMP3, GPER1,
PRSS23, POC1A, ADAMTS4, PCDHA6, APRG1, KLK11, CELP, CDCA8, COL3A1, SCUBE2, PSMB8, ISG15, LOC100507315, LOC100509703, CDC45, UBE2C, C1orf226, EVL, ZP4, GNE, PHGDH, SOX2, TACC3, KIRREL3-AS2, PLXNA3,
C14orf132, RORC, KCNE4, MACC1, NAALADL2
